Set: CPC006 SW620 6H-vorinostat-11.1
Species: Homo sapiens
Database: Enrichr library LINCS L1000 Chem Pert
Set type: genes differentially expressed after treatment with a drug or compound
Resource: https://clue.io/

Up-regulated or higher (140):
- PPP1R14B (protein phosphatase 1 regulatory inhibitor subunit 14B)
- DGCR8 (DGCR8 microprocessor complex subunit)
- C1QA (complement C1q A chain)
- IL22RA1 (interleukin 22 receptor subunit alpha 1)
- ABR (ABR activator of RhoGEF and GTPase)
- ATF4 (activating transcription factor 4)
- TRAPPC11 (trafficking protein particle complex subunit 11)
- HBS1L (HBS1 like translational GTPase)
- CCDC90B (coiled-coil domain containing 90B)
- GADD45A (growth arrest and DNA damage inducible alpha)
- PKP3 (plakophilin 3)
- CACNA1F (calcium voltage-gated channel subunit alpha1 F)
- CDC20 (cell division cycle 20)
- NSG2 (neuronal vesicle trafficking associated 2)
- ADIPOR1 (adiponectin receptor 1)
- C11orf71 (chromosome 11 open reading frame 71)
- AURKB (aurora kinase B)
- COCH (cochlin)
- MAP7D1 (MAP7 domain containing 1)
- ADSL (adenylosuccinate lyase)
- FAM182B (family with sequence similarity 182 member B)
- ARFIP2 (ARF interacting protein 2)
- COPZ2 (coat protein complex I subunit zeta 2)
- MAP3K4 (mitogen-activated protein kinase kinase kinase 4)
- FYN (FYN proto-oncogene, Src family tyrosine kinase)
- CD8B (CD8 subunit beta)
- CALCB (calcitonin related polypeptide beta)
- AVEN (apoptosis and caspase activation inhibitor)
- REEP4 (receptor accessory protein 4)
- CA5BP1 (carbonic anhydrase 5B pseudogene 1)
- C1QB (complement C1q B chain)
- COPS7B (COP9 signalosome subunit 7B)
- SOD2 (superoxide dismutase 2)
- B9D2 (B9 domain containing 2)
- FBXO24 (F-box protein 24)
- CRISP1 (cysteine rich secretory protein 1)
- UCP3 (uncoupling protein 3)
- GRK6 (G protein-coupled receptor kinase 6)
- ZNF451 (zinc finger protein 451)
- ERBB3 (erb-b2 receptor tyrosine kinase 3)
- TCP10L3 (t-complex 10 like 3 (pseudogene))
- DNASE1L3 (deoxyribonuclease 1L3)
- H2BC8 (H2B clustered histone 8)
- NRTN (neurturin)
- RETREG2 (reticulophagy regulator family member 2)
- SLC35F6 (solute carrier family 35 member F6)
- CCDC144A (coiled-coil domain containing 144A)
- VCAM1 (vascular cell adhesion molecule 1)
- ITGA4 (integrin subunit alpha 4)
- EXOG (exo/endonuclease G)
- CPN2 (carboxypeptidase N subunit 2)
- EPOR (erythropoietin receptor)
- SDHAF3 (succinate dehydrogenase complex assembly factor 3)
- CNOT8 (CCR4-NOT transcription complex subunit 8)
- DNAH3 (dynein axonemal heavy chain 3)
- CREG1 (cellular repressor of E1A stimulated genes 1)
- ATP6V0A1 (ATPase H+ transporting V0 subunit a1)
- GTF2H3 (general transcription factor IIH subunit 3)
- CRH (corticotropin releasing hormone)
- COPS8 (COP9 signalosome subunit 8)
- DRD1 (dopamine receptor D1)
- ESRRA (estrogen related receptor alpha)
- ARHGAP35 (Rho GTPase activating protein 35)
- ACAT2 (acetyl-CoA acetyltransferase 2)
- BAP1 (BRCA1 associated deubiquitinase 1)
- DMAC2 (distal membrane arm assembly component 2)
- EN1 (engrailed homeobox 1)
- CD2BP2 (CD2 cytoplasmic tail binding protein 2)
- EDEM3 (ER degradation enhancing alpha-mannosidase like protein 3)
- AKR1C2 (aldo-keto reductase family 1 member C2)
- CCNA1 (cyclin A1)
- AVP (arginine vasopressin)
- CEP72 (centrosomal protein 72)
- NRSN2 (neurensin 2)
- ALAS1 (5'-aminolevulinate synthase 1)
- GK (glycerol kinase)
- IMP4 (IMP U3 small nucleolar ribonucleoprotein 4)
- C1orf35 (chromosome 1 open reading frame 35)
- DECR2 (2,4-dienoyl-CoA reductase 2)
- MPIG6B (megakaryocyte and platelet inhibitory receptor G6b)
- CLDN15 (claudin 15)
- ASS1 (argininosuccinate synthase 1)
- IGFBP1 (insulin like growth factor binding protein 1)
- CA12 (carbonic anhydrase 12)
- APRT (adenine phosphoribosyltransferase)
- GRK5 (G protein-coupled receptor kinase 5)
- BNIP3 (BCL2 interacting protein 3)
- HSP90AA1 (heat shock protein 90 alpha family class A member 1)
- DR1 (down-regulator of transcription 1)
- PLPBP (pyridoxal phosphate binding protein)
- SERPINB13 (serpin family B member 13)
- BICC1 (BicC family RNA binding protein 1)
- CAPN10 (calpain 10)
- ZNF329 (zinc finger protein 329)
- PLS1 (plastin 1)
- ELK1 (ETS transcription factor ELK1)
- CAMK2B (calcium/calmodulin dependent protein kinase II beta)
- CALM1 (calmodulin 1)
- ALDH9A1 (aldehyde dehydrogenase 9 family member A1)
- APBA1 (amyloid beta precursor protein binding family A member 1)
- APOE (apolipoprotein E)
- CPNE3 (copine 3)
- TAF7L (TATA-box binding protein associated factor 7 like)
- ARF3 (ARF GTPase 3)
- CCND2 (cyclin D2)
- ANGEL2 (angel homolog 2)
- HTR5A (5-hydroxytryptamine receptor 5A)
- HMOX2 (heme oxygenase 2)
- MELK (maternal embryonic leucine zipper kinase)
- CCR2 (C-C motif chemokine receptor 2)
- DST (dystonin)
- LAMA3 (laminin subunit alpha 3)
- FAH (fumarylacetoacetate hydrolase)
- DYNLL1 (dynein light chain LC8-type 1)
- EBP (EBP cholestenol delta-isomerase)
- PROS1 (protein S)
- GHR (growth hormone receptor)
- ASIC2 (acid sensing ion channel subunit 2)
- RREB1 (ras responsive element binding protein 1)
- PRCP (prolylcarboxypeptidase)
- ARHGEF16 (Rho guanine nucleotide exchange factor 16)
- PSMD9 (proteasome 26S subunit, non-ATPase 9)
- H2AX (H2A.X variant histone)
- OGFRL1 (opioid growth factor receptor like 1)
- DCTD (dCMP deaminase)
- CAPN9 (calpain 9)
- ZNF586 (zinc finger protein 586)
- RAB3GAP2 (RAB3 GTPase activating non-catalytic protein subunit 2)
- CDKN2A (cyclin dependent kinase inhibitor 2A)
- CCDC59 (coiled-coil domain containing 59)
- CCL8 (C-C motif chemokine ligand 8)
- ADAMTS7 (ADAM metallopeptidase with thrombospondin type 1 motif 7)
- ARHGAP28 (Rho GTPase activating protein 28)
- TEDC2 (tubulin epsilon and delta complex 2)
- BASP1 (brain abundant membrane attached signal protein 1)
- BIRC2 (baculoviral IAP repeat containing 2)
- NEU2 (neuraminidase 2)
- CCNA2 (cyclin A2)
- COL18A1 (collagen type XVIII alpha 1 chain)
- NABP1 (nucleic acid binding protein 1)

Down-regulated or lower (104):
- AASDHPPT (aminoadipate-semialdehyde dehydrogenase-phosphopantetheinyl transferase)
- AASS (aminoadipate-semialdehyde synthase)
- ABCC8 (ATP binding cassette subfamily C member 8)
- ABHD6 (abhydrolase domain containing 6, acylglycerol lipase)
- ACTR2 (actin related protein 2)
- ADD3 (adducin 3)
- AGER (advanced glycosylation end-product specific receptor)
- AHR (aryl hydrocarbon receptor)
- AKR1A1 (aldo-keto reductase family 1 member A1)
- AKR7A3 (aldo-keto reductase family 7 member A3)
- ALMS1 (ALMS1 centrosome and basal body associated protein)
- ALX3 (ALX homeobox 3)
- ANXA2P3 (annexin A2 pseudogene 3)
- AP1S2 (adaptor related protein complex 1 subunit sigma 2)
- APC2 (APC regulator of Wnt signaling pathway 2)
- ARF1 (ARF GTPase 1)
- ARID5B (AT-rich interaction domain 5B)
- ASGR1 (asialoglycoprotein receptor 1)
- ATP4B (ATPase H+/K+ transporting subunit beta)
- ATP5MG (ATP synthase membrane subunit g)
- BAHCC1 (BAH domain and coiled-coil containing 1)
- BBS7 (Bardet-Biedl syndrome 7)
- BFSP1 (beaded filament structural protein 1)
- BMP4 (bone morphogenetic protein 4)
- CACNG2 (calcium voltage-gated channel auxiliary subunit gamma 2)
- CAPN1 (calpain 1)
- CASP3 (caspase 3)
- CCL5 (C-C motif chemokine ligand 5)
- CCN1 (cellular communication network factor 1)
- CDC42EP4 (CDC42 effector protein 4)
- CDK4 (cyclin dependent kinase 4)
- CDK5RAP3 (CDK5 regulatory subunit associated protein 3)
- CDV3 (CDV3 homolog)
- CEP104 (centrosomal protein 104)
- CHD3 (chromodomain helicase DNA binding protein 3)
- CHRNA5 (cholinergic receptor nicotinic alpha 5 subunit)
- CISD1 (CDGSH iron sulfur domain 1)
- CLCNKB (chloride voltage-gated channel Kb)
- CLN3 (CLN3 lysosomal/endosomal transmembrane protein, battenin)
- COL4A3 (collagen type IV alpha 3 chain)
- COMMD8 (COMM domain containing 8)
- CROCC (ciliary rootlet coiled-coil, rootletin)
- CTRL (chymotrypsin like)
- DAXX (death domain associated protein)
- DLG3 (discs large MAGUK scaffold protein 3)
- DMAC2L (distal membrane arm assembly component 2 like)
- DMP1 (dentin matrix acidic phosphoprotein 1)
- DNAJB5 (DnaJ heat shock protein family (Hsp40) member B5)
- DNAJC4 (DnaJ heat shock protein family (Hsp40) member C4)
- DOCK6 (dedicator of cytokinesis 6)
- DPH5 (diphthamide biosynthesis 5)
- DPY19L2P2 (DPY19L2 pseudogene 2)
- ELK4 (ETS transcription factor ELK4)
- EVI2B (ecotropic viral integration site 2B)
- EXOSC4 (exosome component 4)
- FAM149B1 (family with sequence similarity 149 member B1)
- FBN1 (fibrillin 1)
- FBXL5 (F-box and leucine rich repeat protein 5)
- FBXO42 (F-box protein 42)
- FGA (fibrinogen alpha chain)
- FHL1 (four and a half LIM domains 1)
- FHL2 (four and a half LIM domains 2)
- FPGT (fucose-1-phosphate guanylyltransferase)
- GABRR2 (gamma-aminobutyric acid type A receptor subunit rho2)
- GART (phosphoribosylglycinamide formyltransferase, phosphoribosylglycinamide synthetase, phosphoribosylaminoimidazole synthetase)
- GFPT1 (glutamine--fructose-6-phosphate transaminase 1)
- GHITM (growth hormone inducible transmembrane protein)
- GNAS (GNAS complex locus)
- GPATCH1 (G-patch domain containing 1)
- GPHN (gephyrin)
- GPR137 (G protein-coupled receptor 137)
- HADH (hydroxyacyl-CoA dehydrogenase)
- HAO1 (hydroxyacid oxidase 1)
- HOXB8 (homeobox B8)
- IL16 (interleukin 16)
- INO80B (INO80 complex subunit B)
- JADE2 (jade family PHD finger 2)
- JMJD6 (jumonji domain containing 6, arginine demethylase and lysine hydroxylase)
- JPT2 (Jupiter microtubule associated homolog 2)
- KCND3 (potassium voltage-gated channel subfamily D member 3)
- LAG3 (lymphocyte activating 3)
- MACF1 (microtubule actin crosslinking factor 1)
- METTL4 (methyltransferase 4, N6-adenosine)
- MPP3 (MAGUK p55 scaffold protein 3)
- NIPSNAP1 (nipsnap homolog 1)
- NOC2L (NOC2 like nucleolar associated transcriptional repressor)
- NOSIP (nitric oxide synthase interacting protein)
- NPAS2 (neuronal PAS domain protein 2)
- PCM1 (pericentriolar material 1)
- PRDX6 (peroxiredoxin 6)
- PRR15L (proline rich 15 like)
- PUS7L (pseudouridine synthase 7 like)
- RFX5 (regulatory factor X5)
- RPAP1 (RNA polymerase II associated protein 1)
- RUVBL1 (RuvB like AAA ATPase 1)
- SH3BP5 (SH3 domain binding protein 5)
- SPTAN1 (spectrin alpha, non-erythrocytic 1)
- TAF6 (TATA-box binding protein associated factor 6)
- TBC1D1 (TBC1 domain family member 1)
- TBC1D31 (TBC1 domain family member 31)
- TBC1D9 (TBC1 domain family member 9)
- TMEM63A (transmembrane protein 63A)
- TPI1 (triosephosphate isomerase 1)
- VPS72 (vacuolar protein sorting 72 homolog)
